# BRD-K24640918

Organism: Homo sapiens
Source: Harmonizome dataset LINCS L1000 CMAP Chemical Perturbation Consensus Signatures
Set type: small molecule perturbation
Association: gene-small molecule associations by differential expression of gene following small molecule perturbation
Measurement: gene expression by L1000 assay

Increased expression (294):
GFI1B, UCP1, HDAC2, PPP1R2C, NIPAL3, SAC3D1, LLGL1, SLC14A1, PROP1, PACC1, FOXE3, DESI1, CAPN1, HTR6, GTF2A1, TARDBP, ANGPT1, RUNX2, KDM5B, GHRH, APBB1IP, SMG7-AS1, AKT2, POLB, OSM,
SPA17, B4GALT1, LRIT1, TBX5, PKD1, OTUD7B, MIR600HG, P3H2, RAB30, CNGB3, GYPA, PPAT, RYK, CADM4, TPTE, CTNNBIP1, RNF114, EXTL1, RRAGA, PLA2G5, GLRA3, ADISSP, ANKRD27, CCDC85B, TCEAL4,
ISG20L2, ONECUT2, ANKRD36, EHF, ASIC3, WNT5B, MALT1, CNKSR1, PRAMEF11, EYA3, EHBP1L1, MAGEC3, SYN3, KCNMA1, PSG3, SOCS2, DRAP1, PADI4, NDST4, CTAGE11P, CD5L, DHPS, TCP10L3, CDC27, TRIM46,
KDELR2, CSN3, TRIM13, HBS1L, ACTL7B, BTC, AMBN, TECTA, SRRM1, GAPVD1, KRT13, IL23A, ILK, ARHGAP22, EMC1, TMEM158, VCX2, CTNND1, POLR2L, IL17A, SSBP3, NUP160, GYS1, HSD17B3, PSRC1,
KCNV2, PARVA, HIPK3, LTBP1, FTCD, ATP2C1, PRUNE1, PDE7B, VEGFC, LIMS2, LDHC, ERN1, ARHGEF28, PAX9, MTSS2, ST8SIA3, ST3GAL5, RAC2, NAA50, TPM4, AP1M2, CPAP, TCF21, KCNJ14, ELP5,
H1-2, PORCN, TRIM3, MLLT3, CDADC1, HAS2, TSSK1B, CAPZB, YIF1A, RSU1, TKTL1, CSN1S1, OGFRL1, PTPRJ, AP2S1, TOPORS, PSG5, CD300C, SEC14L4, NFIX, ERCC6L, MTA2, POMT1, KCNH2, ZHX3,
FOCAD, COTL1, NTN3, PIBF1, RGSL1, MYH15, NACA2, RASSF8, MAP7D3, PRCC, UBE2S, PTBP3, CD7, RRP1B, RARS1, KCNH1, NAXD, HS3ST3B1, RIBC2, FST, GALNT14, DEPDC1, SEC13, KLF1, TTC4,
MGAT5, ZFPL1, TPD52L1, GALE, PLEK2, MIS18BP1, LNPEP, TMOD3, EPB41, VASP, RGS14, CBR1, TRPM2, JCAD, CNNM1, TRAK2, RSPH14, WASF1, MTAP, LAG3, CDC40, LPAL2, ING2, SPP2, OAZ3,
BTF3P11, KEL, CSTA, HES2, DLEU1, BMPR1B, CSDE1, SPANXD, AVPR2, ZNF460, LRRC37A4P, APOBEC3G, NUP155, ITGB6, MYLK, P2RX2, KCNQ4, OR7C1, TFAP2B, INTS8, ZNF257, SLC1A5, BARX1, NTN1, ADRB1,
PSG6, CACNA1C, AOX1, GTF3C4, PDE8B, ACTN3, SELENOW, ZNF132, PRR16, PEA15, DLG2, PAPOLB, AMELY, TRPM1, LINC00939, TP73, HIRA, SLC20A2, RIC8A, SNRPD3, ADSL, RABIF, EPB41L4A, RECQL4, EFCAB6,
PDLIM7, CLTCL1, PLAAT2, EREG, RAB23, UBE2Q1, HSD17B10, CYP2E1, MYL9, SRF, DGKZ, MYH6, FAF1, POLE, RAD21L1, DHX57, GTF2H5, SCARF1, SLC8A1, YKT6, PPFIA4, HNRNPA3P1, CD22, ZNF280B, MAGEA8,
IL4, CFAP298, HTR7P1, GALNT3, RAD23B, PLAA, SHQ1, UBAC1, COL8A1, APOBEC2, ANTXR1, SPDL1, SLC4A1, ODF1, RSPH6A, LTF, ENTPD5, WNT3, ADRA1B

Decreased expression (259):
SGPL1, SEC24C, KCNK1, BIN3, GAS7, MAGI1, MOCS1, NUP93, ADCY1, LSM5, PIK3C2B, PER2, CRYBG3, ARFGEF2, MTUS1, SLC38A7, DCP1A, CNNM2, BEX1, SLC19A3, ITIH5, CHD9, ARID5B, NCALD, PCBD1,
GJA4, APOLD1, KIF5A, ADGRL3, JMJD1C, RNF39, GAREM1, SERPINA1, PCSK5, ENTPD4, AKAP8, CX3CL1, RABEP2, SLC12A7, KBTBD2, POU2F1, TCN1, RPS27L, ATP9B, PMCH, LAMA2, SLC35D2, ADAMTSL4, RPLP1, PHLPP1,
FAM174B, DNPEP, TSC22D2, ZNF212, AMPH, LIG3, SALL2, C6orf47, PNMA2, NFIB, ARHGEF40, UNC45A, FZD5, CHMP6, SOX4, PSME3IP1, IL22, PCDHA9, DPY19L1, LPAR2, EBLN2, TNFRSF10B, SLC30A1, CCDC93, ATP9A,
CTSE, RNF122, ABHD4, PON2, RUFY2, FRAS1, NOD2, UGP2, LSM6, KLHL28, PLEKHA1, PGRMC1, CSPG5, R3HDM2, FGF13, ZBTB44, JADE1, ZNF14, RPS27A, SETD6, FBLN2, ADCK2, HMBOX1, ZNF268, C2orf72,
PPP2R2B, INHBC, ACADS, COX7C, PELI2, CXCL14, TIAM2, PEX12, PTCH1, RGL1, SHC3, ZNF510, GREB1L, FTO, MATN2, ABCA5, CLN8, VPS13C, ABL2, GSTK1, PIEZO2, SEMA6D, USP4, FBXW4P1, YWHAB,
PANK2, MAU2, ZNF770, CLSTN3, ARAP2, HIVEP2, CERS6, RTN1, HTR3A, WDTC1, LIMS3, CD55, FLVCR2, ZNF839, QKI, RAB21, FBXO21, RPL6, SOBP, CNOT7, NOL8, RPL37, FZD1, CDSN, ELMO1,
STAT5A, CDS2, MINDY1, ZHX2, NOP53, MPDZ, ERC2, CCL13, RALGPS1, BATF, ADGRG2, WHRN, TLR2, SMPDL3A, SERINC5, MSANTD2, SUPT7L, DMTF1, KPLCE, NPAT, SMARCC2, TRIM9, ATP6V0E2, TP53TG1, GPLD1,
ARHGAP15, NFYC, GPRC5B, IGFLR1, OR1G1, ETV1, VSIG10, ATXN2, COX6C, CFH, COL5A3, SULT1C2, EPB41L3, TMEM140, PLK3, THRB, DEFB4A, IGSF9B, DSC2, TM2D3, CCKAR, HFE, RNF24, RPS15, SLC24A1,
SLIT1, AFF2, SIAH1, DDX5, HNRNPA3, SEC31B, KCTD9, IGF1, PLCL2, CTNND2, TTC31, ETV5, BTBD18, DCLRE1C, HOXB7, PCDHGB5, ACAD10, TAF1D, ACACB, LEPROTL1, TAOK1, CD209, RPRD2, IQGAP2, SYT1,
CRHR2, OCA2, CARHSP1, COL14A1, TPK1, ACVR1B, GPM6B, RPL4, SPINK5, AASS, FBXW7, MMP26, CSTF2T, SIK2, AACS, RYBP, FMO4, TAC1, SPINK1, NINJ1, MFSD11, PLGRKT, GARRE1, PHACTR4, WDFY3,
BAZ2B, SMIM14, MAP2K5, INTS9, AFG3L2, BICD1, LRCH3, KCNMB4, KIF16B
